# Thymopentin_SNU-423

Organism: Homo sapiens
Source: Harmonizome dataset Tahoe Therapeutics Tahoe 100M Perturbation Atlas
Set type: drug perturbation
Association: gene-drug perturbation associations by differential expression of gene following drug perturbation
Measurement: gene expression by RNA-seq

Thymopentin perturbation in SNU-423 cell line (Tahoe Therapeutics)

Increased expression (100):
SOD2, NAMPT, DCBLD2, MYH9, NAV2, FNDC3B, ELL2, ITGB1, HIF1A, FRMD4A, CD44, UBA6, UGCG, TRIO, TNIP1, STAT1, TENT5A, FN1, PGK1, SPAG9, PDE10A, MXI1, ATP13A3, CENPF, LAMP2,
ZNF292, HSP90AB1, RB1CC1, SPTBN1, MSN, RTN4, STC1, SMAD3, ANLN, PHLDB2, SNX9, VMP1, EIF2AK2, DST, EEF1A1, IFIT3, DENND5A, SBF2, TOP2A, USP9X, MKI67, COL8A1, CKAP5, SDC4, CDCP1,
EDIL3, TFPI, XRN1, TPM4, FMNL2, PARP14, TXNRD1, SMC4, JMJD1C, KMT2E, DIAPH3, APP, FHIP1A, YWHAZ, PTBP3, ERRFI1, IGFN1, WTAP, TMSB4X, BIRC3, LCORL, MYOF, OGA, PTPN1, P4HA1,
BIRC2, TPX2, IL6ST, BRWD3, AKAP12, ARRDC3, PRKCSH, FNIP1, IL1RAPL1, ETS1, HDAC8, IFIT2, AMPD3, KIF4A, HUWE1, ERBIN, UBE2E1, SYAP1, MX1, NR3C1, TAS2R14, VCAN, ACSL4, WDR26, FMN1

Decreased expression (100):
GAPDH, TMSB10, FTL, RPS6, KCNMA1, MT2A, TPT1, RPS3, RPL37A, HLA-B, RPLP2, NDRG1, RPL23, RPS12, VIM, RPS23, IGFBP3, INTS6, CDH13, RPS19, RPS4X, RPL35A, RPL9, IER3, RPS8,
RPLP1, RPL32, RPS13, RPS24, RPL19, RPL36A, RPS10, RPL31, RPL26, RPL5, RPS29, RPL36, WSB1, RPS14, RPL7A, RPS27A, MAGI2, RAB7A, EGR1, COL5A1, RPS16, ENO2, RPL38, TMEM132D, RACK1,
ACTG1, RPL35, HLA-A, RPL12, RPS5, RPS25, RPS11, RPS21, RPL27A, RPL28, S100A9, P4HB, RPL18, CTSD, RPL8, PTMA, IFITM3, RPL13A, TGFBI, TBCA, RPS15, RPL34, RPL15, AFF3, RPL37,
NAP1L1, GNAS, SLC25A5, RPL7, HMGA2, EFNA5, HSP90B1, FRMPD4, ABL2, VDAC1, RPS20, HMGA1, RPS17, SFTPA2, PRKCA, RPS27, EIF1, ZSWIM6, HNRNPH1, UQCRB, KDM4B, SAMD3, EIF4A1, COL6A1, UBA52
